Gene list: CPC005 A549 6H-ipratropium bromide-10.0
Species: Homo sapiens
Database: Enrichr library LINCS L1000 Chem Pert
Set type: genes differentially expressed after treatment with a drug or compound
Resource: https://clue.io/

Up-regulated or higher (45):
ABCD3, ADAMTS13, ADH5, ADRA2A, ADRA2B, AKAP8L, APBB2, APOBEC3A, APOE, ARFIP1, ARHGAP33, ARID5B, BCL6, BTBD2, BUB1, C11orf71, CCDC59, CDC27, CLN3, COPZ2, EIF3M, EPS8, FLT1, GARRE1, GLP2R,
HBB, HCCS, ITGB3, KLHL27, LAP3, NPBWR2, NR2F6, NTRK2, PLP2, PMP22, PMPCA, PNLIPRP1, PNLIPRP2, PRCP, SLC5A6, SMYD3, ST3GAL6, TRIM13, WNT7A, ZNF10

Down-regulated or lower (53):
BHLHE40 POLD4 HUS1 PRKCI ABR C6orf62 PPID DPF2 SYTL2 NFIL3 KDELR2 ECPAS NPM1 CEP76 NRL ZFAND5 IQCH ANAPC5 ZNF148 DTX2 ATP6V0A1 PPIB GATA1 FERMT2 HTR3A
ABCA5 CALU PTPN13 BMP15 LYRM1 CHN2 NR3C1 CD47 CAPG NPR2 XBP1 CHERP CARD10 DR1 LHCGR LDB3 CARMIL1 ARL2BP ALDH4A1 SMAD3 B3GALT1 ITCH DPT ELAVL1 NFKBIE
ENDOU ABCA6 GNB1
